Organism: Homo sapiens
Source: Enrichr library LINCS L1000 Chem Pert
Set type: genes differentially expressed after treatment with a drug or compound
Resource: https://clue.io/

Up-regulated or higher (87):
TMEM156 KIF15 NOS3 DNAJC6 AGK FERMT2 ITPR1 CDC14A KIF2C ANKMY1 PROM1 AAK1 SMC1A DKK3 AMDHD2 NPAS1 TMEM230 ABR DECR2 PTGDR QKI HIGD1B APAF1 DST BRD3OS
CACNA1H CLN8 H3C3 ALG12 WASHC3 AKIRIN2-AS1 ZNHIT6 ZRSR2 ZZEF1 CARTPT EIF4B TFDP1 CCDC59 VAV3 BHLHE40 DCAF11 CACNA1G PTK2B H2BC8 ZNF329 CCND2 MARS1 DTX2 HIGD2A IFNGR1
FZD1 ZYX C11orf71 PPFIBP1 DTL ARHGAP12 DNTTIP2 DUSP22 COL1A1 ZNF787 APOE ENPP1 RELB ZNF783 CAPN10 ATP2B1 ATP2C1 GYS1 HLA-DRA OXA1L EIF3D MOCS2 ZP2 ATXN2L AKR1A1
KIAA0753 CHRNG HTR5A IGF1R ZNHIT3 ZNRF4 ZNF83 ATF4 HK1 CDC14B NRXN2 PRCP

Down-regulated or lower (62):
- ADH5 (alcohol dehydrogenase 5 (class III), chi polypeptide)
- AKR1C1 (aldo-keto reductase family 1 member C1)
- ANKRD12 (ankyrin repeat domain 12)
- APEH (acylaminoacyl-peptide hydrolase)
- ARHGAP15 (Rho GTPase activating protein 15)
- ATP6V1D (ATPase H+ transporting V1 subunit D)
- AURKA (aurora kinase A)
- BATF (basic leucine zipper ATF-like transcription factor)
- BNC2 (basonuclin zinc finger protein 2)
- BTC (betacellulin)
- C14orf93 (chromosome 14 open reading frame 93)
- CAT (catalase)
- CBFA2T2 (CBFA2/RUNX1 partner transcriptional co-repressor 2)
- CCL18 (C-C motif chemokine ligand 18)
- CD81 (CD81 molecule)
- CD84 (CD84 molecule)
- CD86 (CD86 molecule)
- CD8A (CD8 subunit alpha)
- CDK10 (cyclin dependent kinase 10)
- CNPPD1 (cyclin Pas1/PHO80 domain containing 1)
- COL11A2 (collagen type XI alpha 2 chain)
- COL8A2 (collagen type VIII alpha 2 chain)
- COLGALT2 (collagen beta(1-O)galactosyltransferase 2)
- CRYZL1 (crystallin zeta like 1)
- DNPH1 (2'-deoxynucleoside 5'-phosphate N-hydrolase 1)
- DPP6 (dipeptidyl peptidase like 6)
- DPY19L2P2 (DPY19L2 pseudogene 2)
- DSCC1 (DNA replication and sister chromatid cohesion 1)
- DSP (desmoplakin)
- EED (embryonic ectoderm development)
- ELK4 (ETS transcription factor ELK4)
- EP400 (E1A binding protein p400)
- ERAP1 (endoplasmic reticulum aminopeptidase 1)
- ERG (ETS transcription factor ERG)
- FGF2 (fibroblast growth factor 2)
- FKBP4 (FKBP prolyl isomerase 4)
- GATA3 (GATA binding protein 3)
- GGTLC2 (gamma-glutamyltransferase light chain 2)
- GPR88 (G protein-coupled receptor 88)
- GRIN2C (glutamate ionotropic receptor NMDA type subunit 2C)
- HADHB (hydroxyacyl-CoA dehydrogenase trifunctional multienzyme complex subunit beta)
- HSPH1 (heat shock protein family H (Hsp110) member 1)
- ICAM1 (intercellular adhesion molecule 1)
- IGHM (immunoglobulin heavy constant mu)
- JMJD7 (jumonji domain containing 7)
- KNOP1 (lysine rich nucleolar protein 1)
- MELK (maternal embryonic leucine zipper kinase)
- MMP1 (matrix metallopeptidase 1)
- MROH9 (maestro heat like repeat family member 9)
- MRPL19 (mitochondrial ribosomal protein L19)
- MYO1F (myosin IF)
- NMT1 (N-myristoyltransferase 1)
- PAFAH1B3 (platelet activating factor acetylhydrolase 1b catalytic subunit 3)
- PAPPA2 (pappalysin 2)
- RFX5 (regulatory factor X5)
- RNASEH2A (ribonuclease H2 subunit A)
- RPL39L (ribosomal protein L39 like)
- SIKE1 (suppressor of IKBKE 1)
- SSTR3 (somatostatin receptor 3)
- TNIP1 (TNFAIP3 interacting protein 1)
- TSPAN4 (tetraspanin 4)
- ZNF586 (zinc finger protein 586)

Gene set: CPC014 PC3 6H-a-1065-10.0
